Determination Sp5 Differentiating Es GSE73082 1
Mus musculus, Enrichr library RNAseq Automatic GEO Signatures Mouse

Study: GSE73082
Set type: genes differentially expressed between conditions of a GEO RNA-seq study

Up-regulated or higher (250):
Fzd10, Coch, Shisa2, Unc45b, Cabp7, Lhfpl2, Vax2, Fgf17, Rgs17, Gabra3, Camk2n1, Dmrt1, Pknox2, Tspan13, Slc8a2, Abcd2, Pink1, Arhgef26, Dusp15, Gucy1a1, Des, Ripk2, Crb2, Zdhhc20, Ifitm1,
Tdh, Dpysl3, Efemp1, Fgfbp1, Cyyr1, Macroh2a1, En2, Tex15, Hmga2, C1ql1, Itpkb, Btla, Ppp2r2c, Cadps2, Gpr26, Msx1, Col1a1, Utrn, Tmem88, Man1c1, Zic3, Asns, Id3, Cdhr1, Pcsk1n,
Cpxm2, Gli1, Sprr2a2, Ephx2, Pakap, Greb1l, Cdc42ep4, Evx1, Lama4, Il17rc, Igdcc3, Pde1b, Macroh2a2, Prob1, Ephb6, Nrgn, Etv1, Tcaf1, Meis2, Lzts1, Foxo6, Nfkb1, Ap3b2, Lemd1, Eomes,
Prr18, Spred1, Apela, Colec12, Sgk1, Nrp2, Ccdc190, Urah, Ubtd1, Cdkn1a, Epha7, Nfatc4, Hs6st2, Zfp428, Nanog, Ctdsp1, Tmem200a, Nkx2-9, Inka1, Nr5a2, Rai14, S100a11, Cnpy1, Il6st, Frem2,
Tchh, Fhdc1, Fam110d, Axin2, Tasp1, Wnt5b, Tmem26, Ecscr, Tgm2, Bcl3, Bmp4, Ckb, Syne1, Mark1, Slc29a1, Dok5, Fam43b, Cdx2, Tfap2a, Fst, Atp1a2, Pam, Fam110c, Cacng4, Igfbpl1,
Scn9a, Slc16a10, Tfeb, Dkk1, Cxcl14, Adcy1, Npr1, Adamts10, Mdfic, Gm28438, Kctd6, Pou4f2, Mylk, Slco5a1, Dnah8, Hes3, Phlda2, Actc1, Cdkn2aip, Osbpl6, Esam, Gbx2, Cfap20dc, Cdc42ep5, Tfcp2l1,
Wdsub1, BC023829, Mmp2, Ifi27l2a, Tbc1d25, Col26a1, Eln, Usp3, Adamts7, Alox15, Eva1b, Wnt6, Nkx1-2, Irx5, Pappa, Tnik, Anks6, Lsp1, Cxcl12, Wnt3, Cask, Epop, Mapkapk2, Lefty2, Prrx1,
Galnt16, Naalad2, Tnfrsf19, Psd4, Dmtn, Scube3, Gjc1, Tpd52l1, Mn1, Pcdhgc3, Sgpp1, Efna3, Tgfb1, Hs3st3b1, Cpe, Tdrkh, Cdk19, Ptafr, Pla2g7, Ppp4r4, Lmna, T, Alx3, Mmd, Sp5,
Map2, Igfbp3, Endod1, Tbc1d24, Rorc, Nudt4, Meis3, Efnb1, Trim67, Nodal, Gas1, Pxdc1, Kiss1r, Galnt7, Scrt1, Jade2, Rbfox3, Ptms, Apcdd1, Acot1, Chd3, Id1, Frzb, Robo3, Pid1,
Cadm4, Numbl, Cnot12, Zfp704, Hr, Eya1, Sall3, Tmem119, Hprt1, Vgll3, Vsig2, Msx2, Ror2, Abcb1b, Lefty1, Piezo2, Klf2, Lgr6, Klf3, Lfng, Pdgfa, Rhbdl3, Tcea3, Irx3, Foxb1

Down-regulated or lower (250):
1500009L16Rik, 2310022B05Rik, Acsl4, Acta2, Agpat2, Ahsa2, Aif1l, Ankrd6, Anxa11, Anxa6, Arhgap10, Arhgap27, Arhgap28, Atcay, Atp11b, Bend4, Ca14, Ca4, Calcr, Camk2b, Carmil1, Casp6, Ccdc136, Ccdc92b, Ccn1,
Ccnb1ip1, Ccnd3, Cdh9, Cend1, Cgnl1, Chst1, Cmtm8, Cnih2, Cnksr3, Cnn1, Coro1a, Coro2a, Cpt1b, Creld1, Crym, Csrnp1, Cyp24a1, Dbn1, Dclk1, Depdc7, Dhdh, Dlg3, Dnmt3b, Dusp3, Dysf,
Egfl7, Egr1, Eif1ax, Elavl3, Enc1, Enpp3, Eras, Esd, Etv2, Exoc3l, Fam168a, Farp1, Fblim1, Fbxo32, Fermt2, Fgd2, Fgf15, Fgf4, Fgf5, Fkbp9, Flot2, Fstl1, G3bp2, Galnt3, Gdf1,
Git1, Glipr2, Gmfg, Gng2, Gng3, Gpc1, Gpc3, Gpd2, Gpr162, Grb10, Grb7, Gstm1, Gstm2, Hopx, Hpn, Hspa4l, Il20ra, Impdh1, Iqgap1, Itga3, Itga6, Jph1, Jph4, Kbtbd11, Kcnk1,
Kif1a, Klf6, Klhl23, Kremen1, Krt18, Krt8, Lama1, Limd1, Lmo4, Lpar2, Lpgat1, Lrrc42, Lrrc8c, Lsm14b, Lypd6, Lypd6b, Magel2, Mal2, Maoa, Map3k9, Map7d3, Mapk12, Mapk13, Mapk4, Mapk8ip2,
Marveld3, Mdk, Mertk, Mest, Mical1, Micall1, Mid1ip1, Mpp3, Msi2, Msn, Myb, Myo1c, Myo5a, Nab1, Nav2, Nectin1, Nes, Nptxr, Nqo1, Nxn, Ogfrl1, Otx2, Pbx1, Pbx2, Pcdh1,
Pcsk9, Pde2a, Pdlim7, Pdzd4, Pik3cd, Pkp2, Pla2r1, Plcd1, Plcg2, Plekhg5, Plpp2, Pls3, Pou3f1, Mbp, Prmt2ip, Prrg4, Prss8, Psors1c2, Pten, Ptprn, Pycr3, Qser1, Rab25, Ramp3, Rapgef5,
Rarg, Rassf2, Rgl3, Rassf4, Rnf122, Rnf145, Rragd, Sall2, Sbk1, Sema4d, Sema6a, Serpine2, Sertad4, Sez6, Slc16a3, Slc1a3, Slc23a2, Slc27a2, Slc2a1, Slc35d3, Slc35f2, Slc38a1, Slc43a1, Slc5a5, Slc7a3,
Smad3, Smarca1, Smim10l2a, Smtnl2, Snrpn, Sox3, Spire2, Spon1, Spta1, Spty2d1, St8sia2, Stim1, Stk39, Stmn4, Stxbp6, Suclg2, Sv2a, Syde2, Syt11, Syt13, Tagln2, Tbc1d10b, Tbc1d16, Tk1, Tmem154,
Tmem59l, Tmx4, Tnk1, Tor3a, Tpm2, Tpm4, Trim21, Trim37, Trim44, Trp53i11, Tspan7, Tubb4a, Ubl4a, Usp28, Usp44, Utf1, Vash2, Vegfb, Wfdc2, Zbtb8a, Zcchc3, Zdhhc2, Zfp36l2, Zfp462, Zic2
